# BRD-K12343256_trametinib_HA1E_24_h_10_um

Organism: Homo sapiens
Source: Harmonizome dataset LINCS L1000 CMAP Signatures of Differentially Expressed Genes for Small Molecules
Set type: small molecule perturbation
Association: gene-small molecule associations by differential expression of gene following small molecule perturbation
Measurement: gene expression by L1000 assay

Increased expression (35):
- TMEM158 (transmembrane protein 158)
- APOC1 (apolipoprotein C1)
- NUPR1 (nuclear protein 1, transcriptional regulator)
- AUTS2 (activator of transcription and developmental regulator AUTS2)
- AZU1 (azurocidin 1)
- WFDC2 (WAP four-disulfide core domain 2)
- AKR1C2 (aldo-keto reductase family 1 member C2)
- GFOD1 (Gfo/Idh/MocA-like oxidoreductase domain containing 1)
- DDIT4 (DNA damage inducible transcript 4)
- CBS (cystathionine beta-synthase)
- MPO (myeloperoxidase)
- INSR (insulin receptor)
- FRY (FRY microtubule binding protein)
- PRTN3 (proteinase 3)
- VSNL1 (visinin like 1)
- STC2 (stanniocalcin 2)
- RIMS3 (regulating synaptic membrane exocytosis 3)
- TMOD1 (tropomodulin 1)
- AKR1C1 (aldo-keto reductase family 1 member C1)
- RAP1GAP (RAP1 GTPase activating protein)
- NIBAN1 (niban apoptosis regulator 1)
- PCK2 (phosphoenolpyruvate carboxykinase 2, mitochondrial)
- ALB (albumin)
- CA2 (carbonic anhydrase 2)
- PPL (periplakin)
- PCDH17 (protocadherin 17)
- GLUL (glutamate-ammonia ligase)
- MAPT (microtubule associated protein tau)
- SLC1A4 (solute carrier family 1 member 4)
- MXRA5 (matrix remodeling associated 5)
- AQP1 (aquaporin 1 (Colton blood group))
- 1060P11.3
- AZGP1 (alpha-2-glycoprotein 1, zinc-binding)
- SERPINF1 (serpin family F member 1)
- FHL1 (four and a half LIM domains 1)

Decreased expression (27):
- SRGN (serglycin)
- PLAT (plasminogen activator, tissue type)
- SUCLG2 (succinate-CoA ligase GDP-forming subunit beta)
- CNN3 (calponin 3)
- SDC2 (syndecan 2)
- GLIPR1 (GLI pathogenesis related 1)
- LAMC1 (laminin subunit gamma 1)
- CRISP3 (cysteine rich secretory protein 3)
- TM4SF1 (transmembrane 4 L six family member 1)
- ANXA5 (annexin A5)
- AXL (AXL receptor tyrosine kinase)
- ARHGAP29 (Rho GTPase activating protein 29)
- PHLDA2 (pleckstrin homology like domain family A member 2)
- DAB2 (DAB adaptor protein 2)
- YWHAE (tyrosine 3-monooxygenase/tryptophan 5-monooxygenase activation protein epsilon)
- NPTX2 (neuronal pentraxin 2)
- TSPAN4 (tetraspanin 4)
- CXCL5 (C-X-C motif chemokine ligand 5)
- HSPA8 (heat shock protein family A (Hsp70) member 8)
- FOSL1 (FOS like 1, AP-1 transcription factor subunit)
- ITGB5 (integrin subunit beta 5)
- EFHD2 (EF-hand domain family member D2)
- HBEGF (heparin binding EGF like growth factor)
- ATG3 (autophagy related 3)
- CTSZ (cathepsin Z)
- GPX1 (glutathione peroxidase 1)
- EFEMP1 (EGF-like fibulin extracellular matrix protein 1)
